Functional Slit2 Robo1 Trophoblasts GSE119101 1
Homo sapiens, Enrichr library RNAseq Automatic GEO Signatures Human

Study: GSE119101
Set type: genes differentially expressed between conditions of a GEO RNA-seq study

Up-regulated or higher (250):
FOXN2, ARHGEF28, SEH1L, CARNMT1, TAF2, UBE2V2, RAB3B, RRP9, GTPBP4, ATF4, NOC3L, GNB4, POLR1G, NOLC1, TATDN1, CRY1, DFFA, NOP56, SCO1, CCN1, IFRD1, MYEOV, PTK2, WDR74, MITF,
NIFK, TOP1, KITLG, CORO1C, RSL1D1, ALCAM, NEK7, FARSB, ARID5B, GPATCH4, WTIP, CASP4, SRGN, AK6, CDC25A, EPB41L3, CYCS, GOLT1B, NBN, CDV3, NOP14, POLR3F, UBE2J1, CITED2, YRDC,
CMSS1, GBX2, PABPC1, ARHGAP18, IPO5, RRP1B, C19orf48P, AP1S2, STXBP6, ZFAND2A, NSRP1, PPME1, TFAM, DDI2, SGK1, PALS2, SRFBP1, GLUD1, SMG5, SLC25A32, RGS7, RITA1, IPO7, RELN, PAWR,
RPS12, SLC3A2, CLDN12, HMOX1, GSPT1, AEN, SYNCRIP, STC2, DDX46, NIP7, GADD45B, SLC7A6, POLR1E, SETD7, GNL3, FTL, MMP1, RRP1, C8orf33, PRPF40A, ATAD3B, NAA50, FMN1, C2CD3, UTP14A,
AC093616.4, CTSC, CPOX, CCND1, DCTD, IL24, ATP8B1, FAM20B, KRTAP2-3, LYAR, MYPN, RBM8A, SLC7A5, NEDD9, GAR1, NSUN2, TFPI2, GATC, RBM17, NUCLEOLIN, PABPC4, CCNB1IP1, PPP2R2A, PPAN, ELL2,
NT5C3A, AGPAT5, OGFRL1, HSPA9, DARS2, ZNF146, NAA30, SNAPC1, UQCC6, CCDC86, TNPO1, CCDC50, PDHX, CSDE1, UBL3, SH2D5, WDR75, TRMT61A, PLCB4, NAT9, GTF3C4, GNPNAT1, ADM, PSG4, DKC1,
MAP2K3, STX3, WWC1, KMT5A, GLUL, MMP3, SET, EFHD2, NEXN, SLC38A1, GADD45A, RPRD1B, FRMD6, LINC02693, CRCP, UBXN2A, SNHG32, ANKRD1, IFRD2, NOP2, ADAMTS1, SSR3, ODC1, MYC, TFRC,
SLC7A11, NOP58, RRP15, GRPEL1, COL8A1, PPP1R15A, PMAIP1, SMIM13, WDR77, VGLL3, TENT4B, PSME3, ARHGAP19, DUSP1, PITRM1, SERPINE1, TSR1, DPF3, CD163L1, ETS2, MME, DENR, MAFF, TWNK, DDIT3,
IMP4, CREM, RABGGTB, COA4, LRPPRC, EIF4G2, RCL1, C1orf198, MARCHF4, RND3, PRMT5, NIPA1, UPF3B, WDR43, PSMC3IP, PRELID3B, METTL2B, ANXA2, ELOA, OTUD6B, TMEM126B, VDAC1, WWC2, NOL6, MZT1,
MYL12B, IL7R, DCAF13, NAA15, ETF1, EIF1AX, SLC1A5, SAT1, TMEM209, MGLL, USP36, LARP4, OTUD4, FST, STARD4, YBX3, VSTM1, FEZ2, RPIA, XPOT, CAB39, EIF3B, GREM1, MRTO4, GRWD1

Down-regulated or lower (250):
IDH1, ATP2A3, CD164, ALDH3B1, GM2A, SMOC1, SFXN3, MLLT11, H6PD, TRIP13, CBX5, FUT8, SEMA3B, CD276, XYLT2, CAVIN3, MYRF, GPC1, TUBA1A, CRIP2, SRPRA, NPTXR, TNFRSF10B, ADGRB2, CSGALNACT2,
TGFBI, LCTL, NRP1, CLCN3, SDC3, PSIP1, TRIOBP, BDKRB1, BDKRB2, DSG2, PCDHGC3, PTGFRN, FBXW4, LTBP2, NYNRIN, KLHL22, IL1R1, NCSTN, PDIA4, PRKAR1A, MAN2B1, HAS3, CAP2, HGSNAT, CSPG4,
SEMA5A, ALDH16A1, ELOVL5, PDLIM7, ADAMTS2, NXT2, ZDHHC20, GFPT2, ANK1, APOBEC3C, P2RX4, SH3BGRL, TXN2, SYNPO, GLMP, CCDC92, LIMK1, JUP, DPY19L4, FHL1, MTHFD2, ECM1, TMX4, NACAD, SEMA3A,
ADD3, RFWD3, ANPEP, KANK2, SUSD1, TPST1, CRISPLD1, ALDH1A3, ALAD, TAPBP, TGFB1I1, RARG, EFEMP2, CXCL1, TXNRD1, SEC24D, SEMA4B, PLAT, GYS1, CLSTN3, TSPAN9, FKBP9, TSPAN15, PXMP4, SH3KBP1,
EVI5L, SCRN2, N4BP1, NOTCH3, DHRS3, UBE2Q2, TTYH3, MAB21L2, TMX1, LMNA, ID1, CDC50A, MRC2, TCAF1, CD82, GLCE, MAGT1, B4GALT5, VCL, TNFRSF9, SUN2, TRAM1, FAM234A, STING1, PTGES,
SLC35D2, PDE9A, BCL3, C3, SULF2, FAM20C, RHOBTB3, DGCR2, RHOJ, ARHGAP12, CNOT12, CEMIP, LDLR, ADGRG1, NFKBIA, MAGED1, GLG1, TAGLN, SAP30L, PLAU, ALDH6A1, SERPINH1, VSIG10, CLIP3, SNX10,
ITGA5, EPS8L2, PROM2, ACTR1B, SNPH, IL1B, SERPINF1, DENND5B, COL3A1, ANXA10, OBSL1, CXCL8, SRSF9, SLFN5, TP53I3, LLGL1, MELTF, C1QTNF6, RBL2, DEPP1, SARAF, USP8, PTP4A3, MVP, NAGK,
SSH3, ROBO1, BACE1, PTPRS, ZNF362, POGLUT3, GSDME, AC013461.1, FBLN2, ARHGAP24, FAM114A1, PTGES3, DENND6A, DKK3, P3H4, MARVELD1, DNASE1L1, ST3GAL5, ATP10D, MXD4, SUOX, CPNE3, TRPV4, EFNB3, RNF11,
IGFBP6, DDR1, LGALS3BP, CACNB3, IGFBP5, GULP1, PTPRU, NOMO1, CSF1, ASPH, TMED5, SPATA20, GNG2, ICAM1, MYORG, LBR, CXCL6, SLC44A2, P4HA2, MAP4K2, SFRP1, BMERB1, COL6A2, CUL2, GAA,
THBS2, MMP14, COL18A1, APPL1, FGFR3, SMPD1, RAB5B, NET1, L1CAM, LCP1, PRR11, PBXIP1, PIANP, ATXN7L3B, EDEM3, JUND, PDLIM4, LTBP1, PEX13, SCARA3, KIF3C, PLXNB2, APP, C1RL, TOB2
